Organism: Homo sapiens
Source: Harmonizome dataset CM4AI KOLF21J CRISPRi Gene Perturbation Atlas
Set type: gene perturbation
Association: gene-gene perturbation associations by differential expression of gene A following perturbation of gene B
Measurement: gene expression by RNA-seq

Increased expression (430):
PRRG4, TNFAIP2, SOCS3, PDE7B, SLC5A5, LFNG, APP-DT, TMSB15B, ASB8, RPRM, IRAK4, ZNF554, RDH12, GPLD1, GPATCH11, ZNF420, KCNJ3, P2RX4, RADIL, C8orf82, PIK3C2B, TLR2, GDAP1, FABP3, C1QTNF4,
ITPRIP, CD55, MGAM, CREB5, RS1, PFKFB2, ENO3, SMAD6, ESS2, SLC25A53, AMER1, GPR157, TMCC3, TRDN, ITPRIPL2, HLA-DOA, CHST15, RFK, SH3BP5L, CCDC146, CACNG5, MTTP, CDH7, TMEM198, KEAP1,
MAP3K7CL, CARD18, NXPH3, ENPEP, DCDC1, SMARCD3, ECSCR, ZNF665, PNMA2, TMEM151B, TRIM15, ZBTB47, ZNF469, EGFL8, KREMEN2, MOCS3, DUSP19, RGS7BP, VSTM2B, HES4, BGLAP, GPATCH3, NUDT14, CCDC33, DPPA5,
TRIM45, TTLL3, TTLL9, ARHGEF28, HYDIN, COQ6, CLVS2, ASNS, RASSF9, RASSF3, TTC6, MPZ, IL2RB, NMNAT3, EHBP1L1, MOGAT3, C22orf23, RAB3A, LILRB3, SULT1A1, FAM156A, NINJ2, CACNA1F, SLC5A12, KDM6B,
SIRT7, GLRA2, ARRDC2, ZNF550, GUCY2D, TRPV3, CXCL5, TGFBI, FBXO6, ABCA2, MED27, ZNF862, CYP2C8, HEYL, TECR, HTRA2, MGAT4A, CNNM1, CAPN6, FKBPL, LAT, UTF1, RAB32, GSTK1, RGS20,
NPIPB11, PPM1M, C2, FAM217A, DUSP18, STAC2, MYL10, AK7, EFNB1, H2BC14, H3C7, CIBAR2, CFAP73, H4C6, SNORC, C2orf92, H4C4, NPIPB12, ECRG4, CFAP157, PTH1R, PDE4C, SPATS1, ACAP1, LTO1,
FAAP24, CFAP77, WASHC1, TEKTIP1, ISM2, ADGRB2, NECAB3, DNAI2, IZUMO2, LIPG, TMEM229B, ACOT6, MLLT6, CCDC81, KLHL31, PCDHB14, NCAN, ERAS, GRHL1, ZNF16, CFAP70, ADCYAP1R1, COL20A1, ENPP4, BTN3A1,
ZNF583, TCP11L2, PRB2, OR1F1, CALCR, TMEM236, ACP5, TMEM17, NPNT, RERG, ZNF572, GZMM, PDE12, LYSMD2, CYP2F1, PTPRB, PTPRO, TLE6, PCDHB13, SLC25A14, PANX2, ZBTB16, NAGPA, SERTAD3, SEMA3C,
DCHS1, GRIN3B, ZSCAN16, TLL1, JSRP1, KLF9, ZNF543, LRRIQ3, TBC1D19, HHLA1, OLFML1, NIPAL2, NDNF, SEC14L5, IL18, MROH7, HCK, P2RY11, RAB29, PCDHGA8, PROCR, AQP5, EFCAB8, KIAA1549L, LETMD1,
CAV2, DCAF12L1, HS3ST1, HTR2C, MET, NGFR, ONECUT2, CCDC9, APBA3, NACAD, PLAU, RAB40B, CLIC5, CDR2L, GAB3, RHPN1, CTF1, MATN1, LYSMD4, CALCRL, SERPINB4, SPRYD3, GPR149, SLC35F6, RDM1,
KLHL17, CHMP6, PBLD, GLT8D2, ACACB, SPIN2B, HLA-DQB1, CCDC175, SLC36A2, GJC3, SYT7, SFTA2, CCDC78, MAP10, CD247, LYPD1, CALCOCO1, ABCB4, ARHGEF37, FGFR1OP2, SIRPA, ILDR2, CYP27A1, LRP2BP, LRRK1,
NEIL1, USP35, TG, PEX11G, PLAC1, PLAC8, RHBDD2, NTN1, PROS1, AGAP5, LSMEM2, MRI1, CNBD1, CENPT, DNAH6, ST8SIA1, CDAN1, PPP1R3E, RNF141, SDSL, ARRB1, C10orf95, AHSP, KCNH2, KCNH4,
PDGFB, DNAH7, IL18BP, TCF19, SSH3, SERHL2, PROM2, VENTX, GRM6, RASGRF1, KAT2B, ZNF296, LCA5L, WDR24, KIF12, NAT9, FGF19, PRNP, F2R, PDGFRL, LPAR6, GPR141, PBXIP1, ELN, LIMS2,
AOC3, LOC730098, STARD5, LEPROTL1, SAR1B, SHF, ATG4B, LRRC28, ATP5F1D, SF3B4, TIMM29, N4BP3, C2CD2, TMEM87B, NPM3, CENPH, BCL7A, SLC44A2, TMEM164, ITGB3BP, MBOAT7, SRRM3, SPATA7, DHX32, IVNS1ABP,
DDX21, EFNA5, ARHGEF18, CTTNBP2, EEF1B2, UROD, GNAO1, PIMREG, NOB1, PGAP1, POLR1G, HACD2, PAQR3, EIF2S3, DDAH1, NDUFAF5, PDLIM7, VPS4A, LRRC1, SEMA4D, MFAP1, DHX15, BICD1, AAAS, LRRN1,
HDAC3, SDHD, SNRNP200, ONECUT1, IQCE, HLA-DMB, CDC42EP4, DEXI, REPS1, FAHD2B, MMACHC, SPTY2D1, ZNF184, MXRA5, SLC29A3, CHGA, ARPC5, PRTG, ZNF546, SACK1G, RBPMS, DNPH1, IFT52, MCM10, RBMS3,
SH3BP2, KAT8, ALG1, PLEKHG3, WDR6, TMEM129, DNAH17, ZNG1C, REEP6, NOL4, PTPN3, ZNF878, MACO1, SIRAL2, VAMP5, SSPN, RHBDD1, ZNF638, HIRIP3, EXOSC4, CBFA2T2, NUP85, PCMT1, LSM14A, ZNF532,
ETFB, ZFYVE21, SAR1A, NOCT, ATP8A2

Decreased expression (294):
SNX18, TCF20, SCOC, PLIN2, AKAP11, ANKRD27, TAOK3, NEGR1, HSD17B12, DNM2, RNF115, SETD5, PHRF1, COG6, MSH5, MED9, PRMT9, ABTB2, ANKRD30BL, MKRN2, CD99L2, BCAP29, POLH, NUCB1, TMX4,
FSD1, KDR, COX15, LYPD6B, HMGXB3, TMEM45A, HELB, TIPIN, FNBP4, ZNF100, PARP2, ZNF695, AGGF1, CPVL, SLC35G2, GRIN2D, MIA3, PPP2R5C, CCNG2, HACD1, SPRED1, MAP1LC3B, FHIP1A, PPP1R15B, MRPL58,
PDCD7, MCFD2, CCDC93, ERLIN2, METTL2B, NRG1, QTGAL, B3GNT5, MYCL, RNF6, TPRA1, GTPBP1, GPX7, ZNF460, SMIM3, LIAT1, SPR, DNAAF11, CIBAR1, MKS1, LRMDA, H2AC7, BICDL2, ENC1, ZNF30,
BRPF1, NRSN2, DUSP7, ATF5, HEY2, SLC45A3, PIGH, SEMA6C, SLC26A2, SNX22, MBD1, ZDHHC18, PPP1R15A, SOX9, DNAJC4, TMEM240, MBLAC2, MCCC2, HS1BP3, POC5, CYP39A1, GPR135, XKR8, BCL7B, TOE1,
CHTF18, ARHGAP17, MTFR1L, SAP30L, PIGB, ZNF513, C11orf68, PLCG2, FAHD1, ZNF334, TMUB2, ZNF414, ZNF629, AFAP1L1, OMG, CLIC6, MBOAT1, DYNLT3, ERICH2, TTLL11, UGT3A1, BTN2A1, PDP2, CFAP69, FJX1,
ABHD3, COL5A1, SLC36A1, GAS2L1, CHMP4C, SNED1, CALB1, APCDD1L, SH2D4B, KLK13, MRAS, WBP2, CNPPD1, HMOX2, BMERB1, TUBG1, CIRSR, GPS1, LHPP, PSMD14, DNAJB1, GCLC, EPN1, MARCHF7, ZFP82,
CMC2, CARS2, CAPRIN1, CRYZ, EXD3, FAN1, SYNPR, NSFL1C, TBC1D9B, SNAP29, CCT4, ARAP1, EEF1D, KRI1, ZRSR2, YBX1, HLA-E, GALNT12, SETD2, RBM14, ARK2N, ANAPC5, CCDC124, SYT9, TROAP,
SERPINB1, CARD19, CAMK1, CLK1, CA8, CDH11, SNX17, ZNF530, RUNDC1, GTF2B, GPCPD1, PRDM11, ZNF226, TRPC5, FAM110C, BEND7, SMIM13, ENDOV, C6orf89, CACTIN, DPCD, ZSCAN12, ZNF664, BRD4, OLA1,
ZNF493, ZKSCAN1, CSTF2T, SNIP1, ME1, THBS2, DCP2, MACIR, DELE1, TRMT6, RIC8A, KIF9, IFT27, CEP72, TXNIP, ITIH5, KCTD5, RBM18, NCKAP5, RNF19A, TMEM125, MBNL2, C2orf76, TTC32, STK40,
ADNP, UBE4A, PNPLA2, ZDBF2, ALDH2, CLN6, FANCA, HCFC1R1, FBXO9, SLC52A2, RNLS, KIF17, H2BC15, METTL25, SHKBP1, FANCE, VPS33B, PPM1N, C19orf12, FXYD7, GALNS, HPCAL1, RPS6KB2, ANKRD33B, MIF4GD,
GIPC2, BRD3OS, TOB1, TTLL1, AKAP8L, UBE4B, AXIN1, MON1B, ZBTB20, NHERF1, CENPX, PIM2, NT5DC3, ALG5, SLC35F5, RRP15, SUPT20H, RPL7A, NHLRC2, RALY, TMEM14C, SP1, NQO2, ARID3B, MRPL16,
GOLT1B, NUP210, WDR33, PLEKHO1, RAB5B, SRSF4, CPNE4, SOS1, CBLC, USP3, SYNGR2, VDAC2, MAP2K5, EMSY, ADK, HMGA1, SLC13A3, TKT, GANAB

Gene list: RPAP1
RNA polymerase II associated protein 1. This protein forms part of the RNA polymerase II (RNAPII) enzyme complex and may recruit RNAPII to chromatin through its interaction with acetylated histones. [provided by RefSeq, Jul 2012] (NCBI Entrez Gene Database, 26015)
